CPC006 VCAP 6H-inhibitor bec hydrochloride-80.0
Homo sapiens, Enrichr library LINCS L1000 Chem Pert

Set type: genes differentially expressed after treatment with a drug or compound
Resource: https://clue.io/

Up-regulated or higher (38):
- KCND2 (potassium voltage-gated channel subfamily D member 2)
- BBS9 (Bardet-Biedl syndrome 9)
- SYNRG (synergin gamma)
- CDKN2D (cyclin dependent kinase inhibitor 2D)
- DTNA (dystrobrevin alpha)
- ENDOU (endonuclease, poly(U) specific)
- CLCNKB (chloride voltage-gated channel Kb)
- IL22RA1 (interleukin 22 receptor subunit alpha 1)
- ZNF638 (zinc finger protein 638)
- MVB12B (multivesicular body subunit 12B)
- RFC5 (replication factor C subunit 5)
- TCEA2 (transcription elongation factor A2)
- AFF1 (ALF transcription elongation factor 1)
- COPS8 (COP9 signalosome subunit 8)
- CPOX (coproporphyrinogen oxidase)
- CYSLTR2 (cysteinyl leukotriene receptor 2)
- PHKA1 (phosphorylase kinase regulatory subunit alpha 1)
- BICC1 (BicC family RNA binding protein 1)
- DCAF11 (DDB1 and CUL4 associated factor 11)
- CPA2 (carboxypeptidase A2)
- RRP1B (ribosomal RNA processing 1B)
- CLN3 (CLN3 lysosomal/endosomal transmembrane protein, battenin)
- CMAS (cytidine monophosphate N-acetylneuraminic acid synthetase)
- CAPG (capping actin protein, gelsolin like)
- BTBD7 (BTB domain containing 7)
- SKIC2 (SKI2 subunit of superkiller complex)
- ATP1B1 (ATPase Na+/K+ transporting subunit beta 1)
- MYO10 (myosin X)
- ITGA6 (integrin subunit alpha 6)
- LSM14A (LSM14A mRNA processing body assembly factor)
- ALDH3A2 (aldehyde dehydrogenase 3 family member A2)
- HUS1 (HUS1 checkpoint clamp component)
- ITGB4 (integrin subunit beta 4)
- VGLL4 (vestigial like family member 4)
- KDM4A (lysine demethylase 4A)
- CD81 (CD81 molecule)
- AURKAIP1 (aurora kinase A interacting protein 1)
- MARS1 (methionyl-tRNA synthetase 1)

Down-regulated or lower (59):
- AURKA (aurora kinase A)
- ARHGDIB (Rho GDP dissociation inhibitor beta)
- ABCC8 (ATP binding cassette subfamily C member 8)
- CD47 (CD47 molecule)
- GRK3 (G protein-coupled receptor kinase 3)
- TBP (TATA-box binding protein)
- CNOT3 (CCR4-NOT transcription complex subunit 3)
- FAM184A (family with sequence similarity 184 member A)
- BLOC1S1 (biogenesis of lysosomal organelles complex 1 subunit 1)
- CD84 (CD84 molecule)
- ATP5MJ (ATP synthase membrane subunit j)
- APIP (APAF1 interacting protein)
- ARHGEF40 (Rho guanine nucleotide exchange factor 40)
- TP53BP1 (tumor protein p53 binding protein 1)
- LSR (lipolysis stimulated lipoprotein receptor)
- STAT5B (signal transducer and activator of transcription 5B)
- PSME2 (proteasome activator subunit 2)
- PRUNE1 (prune exopolyphosphatase 1)
- CD86 (CD86 molecule)
- EGFR (epidermal growth factor receptor)
- ITGB5 (integrin subunit beta 5)
- CHD8 (chromodomain helicase DNA binding protein 8)
- HROB (homologous recombination factor with OB-fold)
- BTN3A1 (butyrophilin subfamily 3 member A1)
- ASB1 (ankyrin repeat and SOCS box containing 1)
- RPN1 (ribophorin I)
- ZNF821 (zinc finger protein 821)
- ASGR1 (asialoglycoprotein receptor 1)
- CTBP2 (C-terminal binding protein 2)
- TUBB6 (tubulin beta 6 class V)
- MAP4K5 (mitogen-activated protein kinase kinase kinase kinase 5)
- CTTN (cortactin)
- CLDN9 (claudin 9)
- OXCT1 (3-oxoacid CoA-transferase 1)
- TFDP1 (transcription factor Dp-1)
- ABCC6 (ATP binding cassette subfamily C member 6)
- ARMC8 (armadillo repeat containing 8)
- GPATCH3 (G-patch domain containing 3)
- DAXX (death domain associated protein)
- IFI44L (interferon induced protein 44 like)
- ANKRD27 (ankyrin repeat domain 27)
- CNOT8 (CCR4-NOT transcription complex subunit 8)
- FUBP1 (far upstream element binding protein 1)
- ADCY9 (adenylate cyclase 9)
- EPCAM (epithelial cell adhesion molecule)
- CLEC16A (C-type lectin domain containing 16A)
- CACNB1 (calcium voltage-gated channel auxiliary subunit beta 1)
- MYL9 (myosin light chain 9)
- GCAT (glycine C-acetyltransferase)
- DNTTIP2 (deoxynucleotidyltransferase terminal interacting protein 2)
- DLGAP1 (DLG associated protein 1)
- ZNF862 (zinc finger protein 862)
- CIC (capicua transcriptional repressor)
- CREBL2 (cAMP responsive element binding protein like 2)
- RRN3 (RNA polymerase I transcription factor RRN3)
- GSTA1 (glutathione S-transferase alpha 1)
- NUP93 (nucleoporin 93)
- FRAT2 (FRAT regulator of Wnt signaling pathway 2)
- CDKN2A (cyclin dependent kinase inhibitor 2A)
